Organism: Homo sapiens
Source: Harmonizome dataset NIBR DRUG-seq U2OS MoA Box Gene Expression Profiles
Set type: drug perturbation
Association: gene-drug perturbation associations by differential expression of gene following drug perturbation
Measurement: gene expression by RNA-seq

Increased expression (5):
RPS9, RPLP2, COX7C, THOC6, FAU

Decreased expression (2):
PLA2G15 RRS1

Gene list: BD-81-LB65_0.01uM
Dose=0.01uM, Azd-4547, FGFR1 gene inhibitor targeting FGFR1 (Novartis, 51039095)
Link: https://pubchem.ncbi.nlm.nih.gov/compound/51039095
